# morphine mus musculus gpl6105 gds3703 chdir

Organism: Mus musculus
Source: Enrichr library Drug Perturbations from GEO 2014
Set type: genes differentially expressed after treatment with a drug or compound
Resource: http://www.ncbi.nlm.nih.gov/geo/

Up-regulated or higher (242):
Csf3, Atp5po, Zbtb14, Dlg5, MTDNA_ND6, Dusp1, Pim3, Hif3a, Slc16a7, Dyrk3, Dclre1b, Fos, Ttr, AK036769, Pisd-ps3, AK076545, Dnaaf1, Ngb, ILMN_1255524, Prl, Trim30b, Rbm5, ILMN_1240671, ILMN_2538152, AMBIONRNASPIKE2_516,
2900002J02Rik, Caskin1, Dusp5, 9430014F16Rik, Tmx2, Syt7, ILMN_2733155, Junb, ILMN_1244361, Dicer1, Itpripl1, ILMN_2676641, ILMN_1216600, Gal, ILMN_2466574, Trh, Arl4d, Atosa, Hoxc6, Vti1b, 4930405D11Rik, Dlk1, ILMN_1249619, Mchr1, Cebpb,
A930012M21Rik, Zxdc, Zc3hc1, F3, ILMN_1245389, Synm, Asic3, Adamts9, 2900064B18Rik, Cimap1b, Ltbp1, Gh, Fbn2, Rhou, AK037499, Rxfp3, St8sia6, 2810455B08Rik, Rasd1, 4932412D23Rik, Nr0b2, Txnip, Rhbdd3, Phyhipl, Coro2a,
Ddit4, Phactr3, Spsb1, Nedd9, Tmprss6, Ccdc141, Vsx1, Gmppa, ILMN_1245384, ILMN_1222715, Insl6, ILMN_1223511, Usp36, Ddx19b, 1110018F16Rik, Itgad, Actb, Amigo2, Gch1, Cntn2, Slc18a2, Csrnp1, Git2, Arc, Zfp106,
Gdf3, Klf2, Dock9, Izumo1r, Map2, Map3k6, ILMN_1259213, Cldn1, Ptpdc1, ILMN_1234929, Camkk1, 9430032L10Rik, Dusp12, Klhdc9, Ap1g2, Errfi1, Lonrf3, Ash1l, Acer2, Nlrp6, Rapgef3, Ythdf3, Iffo2, Calcrl, A130038J17Rik,
Rims2, Greb1, Map1b, Slco4a1, Clcn1, ILMN_2426233, Gm9895, Angptl4, Galnt18, Zfp189, Tsc22d3, Samd14, Odf4, Pdk4, AK082140, Kcnk13, Lhfpl2, Abi2, Rgcc, Akap8, Hadha, Lbhd2, Cacna2d2, Plin4, Eme1,
Depp1, Tsr3, Nfkbia, ILMN_2599917, Acat1, Ch25h, Galnt15, Nr1d2, Sox6, Or8b40, Sh3bp2, Mob3a, Iqank1, Fam78a, Adipor2, Or51aa5, Ada, Chrd, Cacng1, AK081094, Sult1a1, Cdkn1a, 9330156P08Rik, Arrdc3, Slc6a1,
Ttc33, Dcaf4, Spink8, Gcnt2, ILMN_1255447, Trp53inp1, Nostrin, ILMN_2469081, Zbtb38, ILMN_2482651, Etnppl, Eri2, Cd247, Ddc, Xtbd1, Amer2, SCL0004023.1_57, Klf15, Racgap1, Cmtm3, Col25a1, Pnpla2, AK040031, Suox, Vmn2r1,
Gm10065, Ugt1a7c, ILMN_1221526, mt-Nd6, Slc19a2, Prl8a9, Tuft1, ILMN_1215042, Plekhf1, AK086290, Rraga, Mthfsd, Ubxn2a, Slc2a1, Esyt3, AK037075, Wnk4, 4930453J04Rik, Tef, C230007H23Rik, Zfp472, Fryl, ILMN_1234686, Slc25a12, mt-Nd5,
Rbbp4, Tekt4, C130090J04, Pigz, Acaca, Tppp3, Polr3e, Slc17a6, Hnrnpa2b1, Gadd45g, Stab1, Med18, Lamb3, Efnb1, Cul3, Abcc9, Notch4

Down-regulated or lower (183):
1700055K11Rik, 2900012M01Rik, 2900018E21Rik, 2900086E13Rik, 5830411K21RIK, 8030462D06RIK, 9530025L08Rik, Acta2, Adamtsl1, Adgre5, Adgrl3, AK037758, AK052127, AK054368, Ank2, Anln, Anp32a, Apoa4, Arhgap32, Aspa, Atp11b, AU021092, Avp, BC019510, Bclaf3,
C230096K16Rik, C8b, Cacna1a, Calm2, Capzb, Cckbr, Ccl5, Cd180, Cd68, Cd74, Cftr, Cldn5, Cmtm7, Col1a1, Col4a5, Cox6a1, Crabp2, Creb5, Cspg5, Ctsa, D630014H12Rik, Dab2, Dek, Desi2, Dlst,
Eef1a2, Efna1, Egfl7, Fam180a, Foxp3, Foxq1, Gdi1, Gm5108, Gpm6b, Gpr153, Gpr156, Grin2b, H13, H2-Ab1, H2-Eb1, H2ac10, H2ac12, H2ac13, H2ac15, H2ac20, H2ac22, H2ac6, H2bc15, H2bc7, H3c2,
H4c11, Hba-a1, Hbb-bs, Hbb-bt, Hes5, Heyl, Hhex, Hmga2-ps1, Icam1, Ifi27l2a, Ifitm1, Ifitm3, Igfbp2, ILMN_1216345, ILMN_1216568, ILMN_1217055, ILMN_1223708, ILMN_1224750, ILMN_1230485, ILMN_1246610, ILMN_1247540, ILMN_1248006, ILMN_1250887, ILMN_1251579, ILMN_1256257,
ILMN_2417164, ILMN_2512770, ILMN_2515081, ILMN_2525395, ILMN_2633179, ILMN_2655559, ILMN_2668334, ILMN_2688681, ILMN_2748716, Kif13b, Lhx1os, Tbx1, Lsm14b, Masp1, Mgp, Micos13, Mir124-2hg, Mir142hg, Mir503hg, Mybpc1, Neto1, Nmbr, Nnat, Nol6, Nr4a2,
Nwd2, Obsl1, Or51t4, Or9g10, P2ry13, Pax6, Pbxip1, Pcp2, Plekhf2, Plppr5, Ppp2r5d, Psmb9, Psmc1, Ptms, R3hdm4, Rab32, Rad9a, Ranbp3l, Rarb, Rasgef1b, Rbfox1, Rcor3, Rgmb, Rpl36, Rps15,
Safb2, SCL000625.1_4, Sdf2l1, Sec61b, Serpind1, Sgsm2, Slc17a7, Slc6a13, Sox18, Spn, Sri, Stk33, Stmn1, Syndig1l, Tbc1d24, Tbc1d32, Tle5, Tmem121b, Tmem141, Trappc6a, Trim54, Ube2v1, Utrn, Vamp8, Vapb,
Vav2, Vmn1r200, Wbp1, Wnt7b, Zbtb26, Zfp647, Zfp874a, Zzz3

Study: GDS3703
